Organism: Homo sapiens
Source: Harmonizome dataset LINCS L1000 CMAP Signatures of Differentially Expressed Genes for Small Molecules
Set type: small molecule perturbation
Association: gene-small molecule associations by differential expression of gene following small molecule perturbation
Measurement: gene expression by L1000 assay

Increased expression (23):
1060P11.3, ATF3, BTG2, CCN1, CHI3L1, DDIT3, DIPK1A, DUSP1, EGR1, ETS2, FOSB, GADD45B, IER2, IER5, JUNB, MAFF, MYC, PPP1R15A, RGS16, RGS2, SCGB2A1, TRIB3, ZFP36

Decreased expression (3):
CEMIP2, PLTP, TBC1D16

Gene set: BRD-K28296557_Akt inhibitor IV_A375_6.0_h_10.0_um
